Organism: Homo sapiens
Source: Enrichr library LINCS L1000 Chem Pert
Set type: genes differentially expressed after treatment with a drug or compound
Resource: https://clue.io/

Up-regulated or higher (42):
- BEX3 (brain expressed X-linked 3)
- BEX1 (brain expressed X-linked 1)
- ASCL1 (achaete-scute family bHLH transcription factor 1)
- ALOX5AP (arachidonate 5-lipoxygenase activating protein)
- RPS11 (ribosomal protein S11)
- H2BC5 (H2B clustered histone 5)
- MS4A1 (membrane spanning 4-domains A1)
- ITGB5 (integrin subunit beta 5)
- RPL38 (ribosomal protein L38)
- CDH1 (cadherin 1)
- MAGED1 (MAGE family member D1)
- IGFBP3 (insulin like growth factor binding protein 3)
- ANXA6 (annexin A6)
- IER3 (immediate early response 3)
- ELANE (elastase, neutrophil expressed)
- RPS4Y1 (ribosomal protein S4 Y-linked 1)
- PACSIN3 (protein kinase C and casein kinase substrate in neurons 3)
- PXMP2 (peroxisomal membrane protein 2)
- SLPI (secretory leukocyte peptidase inhibitor)
- ADO (2-aminoethanethiol dioxygenase)
- RGS1 (regulator of G protein signaling 1)
- LTF (lactotransferrin)
- GPX3 (glutathione peroxidase 3)
- RHOV (ras homolog family member V)
- ZNF274 (zinc finger protein 274)
- TFF1 (trefoil factor 1)
- CHGB (chromogranin B)
- SFRP4 (secreted frizzled related protein 4)
- BBOX1 (gamma-butyrobetaine hydroxylase 1)
- RAP1GAP (RAP1 GTPase activating protein)
- SOCS2 (suppressor of cytokine signaling 2)
- SLC27A2 (solute carrier family 27 member 2)
- HSP90B1 (heat shock protein 90 beta family member 1)
- GSTP1 (glutathione S-transferase pi 1)
- MTA1 (metastasis associated 1)
- RPL27A (ribosomal protein L27a)
- PRTN3 (proteinase 3)
- AGR2 (anterior gradient 2, protein disulphide isomerase family member)
- SORL1 (sortilin related receptor 1)
- PDZK1 (PDZ domain containing 1)
- DUSP4 (dual specificity phosphatase 4)
- MALL (mal, T cell differentiation protein like)

Down-regulated or lower (39):
COL15A1, PLK2, MT1E, ABHD2, MT1HL1, TUBB2A, MAN1A1, UCP2, MT1F, ANKRD36B, SCUBE2, DSG2, IER5, MT1X, GOLGA8B, MT1H, E2F2, TXNDC9, SOD2, PLA2G2A, CPE, SMAD3, CXCL1, PTGER4, AKR1B10,
KRT23, LMO3, FGF13, MRPS16, IFRD2, CXCL2, NRIP1, EFEMP1, PLTP, XIST, GOLGA8A, ID2, MT1G, SPINK1

Gene set: LJP008 MCF7 24H-dasatinib-10
